Perturbed factor: PCBP2 (DataSet_02_135)
Species: Homo sapiens
Database: KnockTF
Method: differential expression after knockdown or knockout of a transcription factor or cofactor; direction is not given

Most changed genes, in the source's order (499):
CCL2, ITGA3, PTPRE, SGSM1, GRAMD2A, ABHD1, MIA, BDH1, ZNF793, MGLL, UBASH3B, MYO1A, LIF, RP1L1, ITGAL, ANKRD44, ERMN, PPP2R2C, LSAMP, XIRP1, CPE, ZNF682, CES1P1, POPDC2, MT1H,
SERPINB2, MYO1H, CHST15, PROX1, KCTD19, BACE2, FSTL4, HMCN1, DGKI, HPGDS, CTHRC1, CEACAM1, LOC100294362, PLEK, SPOCK1, SVIL, USP50, RIPOR2, DISP1, EIF4E1B, TTC39C, GPR4, DPYS, NPHS1, FAM170B,
LOC100288123, RPS6KA2, SLAMF7, HHAT, ATP8B1, APC2, UNC80, SLIT1, LOC401127, LAMA3, HES2, WWC1, CNN3, KLHL10, ADIPOQ, POLN, CCL5, MMRN1, LGI2, CSPG4, SULT1C2, PAPOLB, STC1, NPY1R, ADCY4,
ZNF534, STRC, IL11, ATP9A, TRAF3IP3, COL16A1, COL12A1, GJA3, NECAB1, PALLD, CLTRN, SLC5A12, OR2A20P, GREM2, KIAA1671, C17orf107, TMEM200B, DHRS9, TINAGL1, GSTA2, ATP13A4, MTUS2, LTB, LOC645434, CELF4,
LPAR6, ULK2, SLAIN1, ASB5, SLC22A13, TANC1, XPNPEP2, ABCA9, ZFP28, GJC2, VLDLR, GRIN3B, USHBP1, FLVCR2, TRPM1, HMGA2, ABTB2, PLD4, CCDC110, CCL27, KRT15, THRSP, IL13RA2, MASP2, MYRIP,
B3GNT3, ZBTB20, GGN, TBC1D3B, LAMC1, SLC4A9, ANK2, GRM7, C16orf86, IL1RN, MMEL1, CNTNAP4, FAM86B2, GNMT, DYDC2, DSC1, MIP, IFIT5, EXTL1, TMEM184A, MUC20, THSD4, KIF19, ENPP1, H2AC19,
CHRFAM7A, ZNHIT2, FBXO32, TEKT2, TUBA3E, CTNNA2, ZBTB16, SH2D6, CLEC18C, ZNF382, MPZL2, TMEM37, SLC9A7, MMP9, NTSR1, BTN1A1, NECTIN4, DPYSL4, SPARCL1, CDYL2, NSG2, CATSPERE, CPZ, FRAS1, CACNA2D4,
SNORA74A, SLC25A27, ABCB1, TRPV5, SPATA21, OVGP1, CTSW, SYCE1L, GPC1, SCARNA2, TNFRSF9, DSP, NINL, KIAA1217, DAGLA, PCNX2, STAT4, MDGA2, BMP3, FHIP1A, EML5, SAMD14, MN1, SLC26A9, NLRP6,
UNC5C, CHST6, ODAD3, LOC93432, KLF7, CYP2E1, SPEF2, PDE6G, SDCBP2, HAVCR2, CDHR2, CITED4, S1PR3, IGLON5, DSCR9, LDB2, TMEM125, FGR, AQP6, LAMB4, SASH3, SUSD4, FGD5, DISC1, LRRN4CL,
HCP5, OR4F21, SSH3, ARC, KRT79, MAN1C1, HSPB8, PDE1C, PSG9, VGF, ATP1A3, TMTC1, FMN1, CMTM1, CASKIN1, BOLA1, JAML, UCP3, AIM2, SOHLH1, ANKAR, SELENOV, GFAP, H2AC18, POLR2J2,
H2AC12, FEV, CACNA1G, SYT13, ABCC2, IGSF9B, EFR3B, IGSF9, TGFB2, NECAB2, CRYBG1, DPYSL3, PLEKHG3, DUOXA1, NTRK3, PPP1R3A, CYP2U1, NLRP4, FREM1, ZNF610, SLC35F3, TOX, SPRR2A, LOC730102, CCL3L3,
PCDHGB5, SPMIP6, ANKDD1A, CCDC13, AOC3, SOD3, TRIM73, HESX1, SYPL2, CXADR, RASL11A, SLC4A8, RECK, MTTP, S100A2, MEI1, ESAM, ARHGAP10, FER1L4, ABCC11, GSDMC, CPA2, APOD, DNAI1, ARK2C,
TM4SF1, UGT2B11, RGS18, CEACAM19, ZNF773, CD4, TXK, CHGB, ADA2, MYRF-AS1, BEST3, AFAP1L1, H1-0, DNAH10, EGR1, SULT1C4, ZG16B, CC2D2B, RIGI, DPEP2, MPO, TG, NKAIN1, OLFM3, FNDC7,
BICDL2, ZNF474, LOC100128398, MMP23B, CLDN23, LARGE1, SACK1E, CLMN, MMP11, NDOR1, RNF113B, NLRP14, FAM194C, COL9A1, KATNAL2, EGR3, FES, PRKN, TDRD6, XKR9, C1orf56, NRXN2, ACVRL1, DCN, LIAT1,
ZNF296, CAPN3, LCNL1, RGL3, C12orf75, IL18RAP, GAL3ST1, TTC39A, LIMCH1, LRP2, PGC, MYLK2, IGFBP5, OPRD1, PPP4R4, DUSP4, BMP2, LBP, ZSCAN10, GATA5, PRR7, PODNL1, CDK15, ALDH1L1, UCN2,
FCER1G, SYTL3, MOBP, ZPLD1, SPDYE5, C7orf33, TMEM51, TRIM72, KLHL33, FAM78B, ZNF470, LPA, MFAP3L, FOXD4L5, PCDHGA10, AFP, ENC1, SNRPN, PLA2G4C, IL16, PDE1B, SYT15, RNASE10, PLEKHB1, MAGEA11,
CTSE, CXCL1, ASS1, SMARCD3, TMEM40, SH3TC1, WFIKKN1, RYR2, IMMP1L, EYS, EID3, CD79A, TRIM67, NAPSB, TSPAN15, NT5M, SYNE1, DUSP8, LTA, TBC1D26, TCN1, SEMA3C, CEBPE, EPHA2, RAB37,
ARHGEF33, LENG9, MS4A2, CNIH2, KCNJ14, PRDM1, CYP27B1, PKHD1L1, ARAP2, KCNK2, FLT1, PTPRZ1, TECTA, BICDL1, MAB21L4, NCCRP1, CNGA1, PI16, CATSPERG, PLXNC1, LCN12, OXTR, SCARNA16, RPH3A, MARVELD2,
HMX2, ZNF836, ARHGEF10L, TRERF1, RFPL4A, SNHG9, TLN2, FILIP1L, RBMXL2, BRSK2, COX6B2, HTR7P1, CASP4, ITGAX, TPPP3, F2RL2, PTPRM, SPON2, CCDC144BP, GNAZ, SERPINE1, FAM174B, INPP1, CALCR, ITGA6,
MYL7, KCNIP3, DUOX2, HKDC1, CAMK2N2, RSPH10B2, SYCE1, ANKRD20A4P, MYOZ1, CACNB4, KANK3, FZD9, OTOAP1, RMRP, LRRC4B, TTC39B, KCNJ15, PHKG1, CCDC146, DLK2, SDC2, SOX7, TSPAN32, TRIM9
